# hesperetin

Organism: Homo sapiens
Source: DSigDB
Evidence: expression signature from Connectivity Map microarrays

Down in HL60 cells (1):
- CYP1B1 (cytochrome P450 family 1 subfamily B member 1)

Up in HL60 cells (2):
RGS1, MT1F

Down in PC3 cells (237):
ACTB AK2 ANAPC5 ANP32A AP1S1 AP3B1 APLP2 ARF1 ARFGEF1 ARFRP1 ASPH ATM ATP6V1A B2M BCL2L1 BCLAF1 BIRC5 BNIP1 BRCC3 BRD2 BTG1 BUB1 CALU CAMSAP2 CANX
CAPN7 CCN1 CCNE2 CCNG2 CD46 CD59 CDC27 CDC5L CENPI CHM CHURC1-FNTB CLIC4 CLINT1 CNOT8 COIL COMMD10 COPA COPE CUL4B CXCL8 CYB5B CYP1B1 DAZAP2 DBT DCAF16
DCTN4 DDA1 DDX24 DDX3X DHX9 DIMT1 DLG1 DNAJB6 EIF2S3 EIF4A1 EIF4G1 EML4 EPRS1 ERLIN1 EXOC5 EXOSC2 EZR FARSA FCF1 FH FKBP1A FNTB FOXN3 FXR1 GDI2
GLE1 GLUL GNL3L GNS GPD2 GPR176 GTF2F1 GTF2I GULP1 H2BC12L HADHA HMGB1 HNRNPC HSP90AB1 IGF2BP3 ILF3 ILRUN ITCH ITGA6 KLHL20 KPNA1 KRIT1 LIMD1 LINC00273 LMAN1
LOC100506248 LOC728026 LSM7 M6PR MACF1 MACROH2A1 MAP3K7 MAPK1 MAT2A MAX MBTPS2 MCM4 MED6 MET MFN1 MIR1244-1 MIR1244-2 MIR1244-3 MIR3620 MPDU1 MSH6 MTMR1 MTRR MYO10 NBPF1
NDUFA13 NEK1 NFATC2IP NMD3 NONO NOTCH2 NSD2 NUP62 NUSAP1 NXT2 OGT OTUB1 PAPOLA PCYOX1 PDLIM5 PEG10 PFDN5 PFDN6 PHB1 PHLDA1 PHTF2 PLOD2 PPIE PPP2CA PRKAR1A
PRKDC PRP4K PRPF31 PRPF4 PSEN1 PSMC3 PTK2 PTMA PTPN11 RAB23 RAD21 RBBP4 RBFOX2 RDX RFC3 RFC5 RIOK3 RPL11 RPS6 RRAS2 RRM1 RRN3P1 RYK SAFB SCAMP1
SCARB2 SCYL2 SEC23A SEC23IP SENP2 SERPINE1 SKAP2 SKP2 SLC16A1 SLC29A1 SMAD5 SMARCA2 SMARCA4 SMARCC1 SNAP23 SNORA48 SNORA67 SNORD10 SPTLC1 SQLE SRGN SRPRA SRSF1 SRSF6 SS18
SSX2IP STIP1 SZRD1 TAB2 TAF9B TFDP1 TGFB2 THBS1 TLK2 TMCO1 TMED2 TMEM135 TMEM230 TMEM87A TMPO TMX1 TOR1AIP1 TRAM1 TRRAP TSN TUG1 TWF1 TXNIP UBA6 UBE2G2
UBE2H UBE4B UBR5 UBXN4 UBXN7 XPNPEP1 XPO7 YIPF5 YWHAE YWHAZ ZNF22 ZNF654

Up in PC3 cells (18):
RPL37A MAGT1 TCF3 TRAM1 EEF1D RPL14 NPEPPS MRPL52 RPLP2 MCL1 EEF1E1 KCTD13 GUK1 ATP6V0E1 RPL38 RPS11 IER3IP1 COX5B
